non-systemic juvenile idiopathic arthritis (sJIA) (subgroup-psoriatic) DOID-848 human GSE21521 sample 580
Homo sapiens, Enrichr library Disease Perturbations from GEO

Study: GSE21521
Set type: genes differentially expressed in disease samples or models against controls
Resource: http://www.ncbi.nlm.nih.gov/geo/

Up-regulated or higher (338):
H2BC11, TRBV10-2, C5AR1, CD69, IFI27, JUP, BTG2, LOC283713, MYOF, RAB3A, DDIT4, MS4A4A, STS, TCF7L2, RMI2, CTSL, CXCL8, NAMPT, SNHG9, H2AC19, LOC100506979, DUSP1, CBLN3, ZFC3H1, DUSP4,
NFKBIZ, LOC100507634, RPS4Y1, IGLC7, CNTLN, ROBO1, LOC100508342, THAP10, GZF1, CD68, XK, IRS1, EGR1, PABPC1, VIM, PCIF1, TRIB1, PMAIP1, BEX4, NRG1, LOC374443, ZBTB24, KCND1, PDE4B, RBM20,
GPR3, LSMEM1, RRM2, NFIL3, AREG, LOC100630918, LIPH, CCNB1, CLHC1, AP5S1, ZNF703, DNAJB1, SLC12A7, KIAA0513, GADD45A, BAMBI, VEGFA, LINC00487, CXCL3, RNF103, MAGI2-AS3, EREG, ZFP36, H2BC21, C9orf72,
ZNF22-AS1, NUDT11, AVPI1, HP, GADD45B, ASAP2, SLC7A5, CAV2, LOC285638, ZNF165, GUCY1A1, NFKBIA, SIGLEC12, FAM167A, ZNF674-AS1, TIGD1, H2BC5, EGR3, NSMCE3, C1QA, CRYM, H2BC6, CD38, PPP1R15A, LINC00115,
RGS1, CA2, IL10, H3C10, PIK3AP1, ZXDA, RNF139-DT, LOC100507025, FCRLA, FLJ41455, PTPN20, TENT5C, SH3BGRL2, MRC1, FOS, DLGAP5, HPR, H2AC14, TNFSF4, ZNF267, HCAR3, NEXN, JUN, DACT1, HBEGF,
TUBA1A, TP53INP2, WDR11-DT, CXCL2, H2AC8, MELK, CEP55, H2AC11, SIK1, STGC3, NRARP, ZNF883, BCL2A1, CD83, KLF4, H2BC8, SLC35D3, ZFAND5, CREM, SOCS2, TRAPPC3L, IL1B, DUSP2, PTGS2, PRKAR2B,
CDKN1C, IGLV1-36, SNORD123, FOLR3, RASGEF1B, LOC642361, LOC113230, CHURC1, SNORA72, NR4A2, CD1A, PPP1R17, CCDC26, PLA2G1B, FCGR1A, THBD, LOC399900, ABHD13, SERPING1, PROS1, KLF10, WASF1, MARCO, EPOP, UHRF1,
MAP3K7CL, ADGRE1, MOP-1, CTLA4, SOCS3, PF4, CLEC12A, RPH3A, PIM3, HMMR, TIPARP, IFITM3, GGTA1P, RAB43, LOC284242, LOC100130938, MMD, LINC00853, PEAR1, SNHG15, ACRBP, TMEM40, RHOBTB1, TPPP3, LOC100289251,
CIROZ, H2AC18, NR4A1, SBDS, SYNM, EGF, EPS8, CCL3, LOC100289049, PLK2, CDKN1A, G0S2, BEST1, SLC2A3, USP9Y, LOC100505728, RAD51AP1, PLS3, NRN1, GLUL, ARRDC3-AS1, CLEC4F, LOC100506935, DLEU1, PLOD2,
PPP1R13L, FOSB, FRMD3, PPBP, KIF14, PDGFRA, EPR1, MIR22HG, CSRNP1, PARP3, RNASE2CP, PNPLA4, RAP2C, NKX6-3, BTG3, BHLHE40, TDRP, E2F1, HGD, OSM, SLC38A11, SLC68A1, RAB15, APOBEC3A, MED10,
SNHG3, CXCL10, INAFM2, BCORP1, LOC101929162, BARX2, ARL4A, POMZP3, CAV1, STAT3, LOC100287628, GUCY1B1, VPREB3, H2BC9, MITF, DUSP5, LOC729296, CCDC146, MAFF, LOC283270, RBPMS2, ADM, HLA-DOB, TAMALIN, MOSMO,
LYPD3, DNAJB9, TNFSF9, F13A1, RAB38, RAP1GAP2, BABAM2-AS1, KDM5D, ANKLE1, SERTAD1, HYPK, GK3, ARHGAP42, IL7, H2BC7, SCOC-AS1, LUM, ATP2B1-AS1, DSC2, PF4V1, GAS2L1, TMC4, GNG11, DCHS1, SLC2A14,
ATF3, IL6, SECTM1, CAVIN2, AKAP19, LOC100288781, ELOVL7, JUNB, LCN10, UNC13B, CLEC1B, YTHDF3-DT, PEG10, GPT2, EGR2, FAM224B, NEBL, RUBCNL, FAM225A, CKAP2L, CDCA5, SNHG5, SCGB1C1, IER5, LCN8,
DSP, MIRLET7D, FHL2, LOC100130856, P2RY12, PNMA8A, FCGR1CP, TTC7B, GPM6A, TM4SF1, LOC100130428, OVOS2P, TUSC1

Down-regulated or lower (262):
LOC100132057, LOC100133862, LOC100507557, RLN2, LOC729839, ZNF268, S1PR4, COL5A3, RNASE3, ZFP14, WEE2-AS1, FBXL2, HAUS8, NSG1, JPX, LOC100506856, LOC728804, OLIG1, RRN3P3, SPATA20, DAPK1-IT1, ZFP69, FTX, TAFA1, LOC100288507,
ZKSCAN4, KCTD21, WDSUB1, KLF1, TSNAX-DISC1, HERC2P3, LOC100272216, ASAP1-IT2, LDOC1, CPA5, CYP4F3, SCGB3A1, ZNF658, IGHG1, TRBV24-1, CXCR3, LILRA4, LOC101927722, LPAR4, NBPF3, SMYD5, GUSBP1, GVINP1, CAMP, XIST,
TNFRSF10A-DT, GUSBP3, CEACAM8, ZBTB6, LRRC37A3, CPT1A, KLRC3, TAF15, CLTCL1, PWAR5, RUNX1-IT1, PTGDS, IGHG2, LRRFIP2, SLC22A5, MIR570HG, SOS1-IT1, TMEM117, KANSL1, LTF, SMIM17, SLC25A20, KBTBD7, GJB6, RGPD6,
NAPSB, ARL17B, MPPED2, FAM153B, LOC100506245, C9ORF38, MGMT, LOC100131541, PROM1, LOC285835, ANP32A-IT1, LOC283588, S100B, SIGLEC5, LOC101928861, PMS2P9, RBP7, NPCDR1, ST6GALNAC3, PRICKLE2, MGC24103, POLR2J2, LOC729732, CRISP3, LOC646870,
CRIP1, USP54, ITPK1-AS1, NSRP1, PROK2, XCL2, GSDMB, LOC100130429, LOC100510495, CCDC7, TEKT4P2, RPL23AP53, SLC14A1, DKFZP586B0319, ECHDC3, CHN1, HARBI1, LOC100128751, TRMT10B, EPB42, TTC16, SMG1P2, MXRA7, C19orf33, MYOT,
FOXRED1, RRN3P1, TDRD12, GAPDHP62, ROBO3, C20orf96, CCT6B, PRKXP1, BPI, CLEC5A, RIGI, SLC16A1-AS1, LOC286087, ZNF222, SYTL2, WASIR1, MAP7D2, LOC100288282, LAIR2, SHISA2, GNLY, GTSF1, S100P, MIR646HG, GPR19,
NME8, LOC100506661, NCR3, LITATS1, VNN1, LOC100134445, CLYBL-AS2, LOC100132741, CCDC51, SLPI, LOC100506395, LOC400684, TAPT1-AS1, PORCN, EPHA1-AS1, GSTM3, TRIM51, CTSW, NUAK1, PDK4, GPNMB, LOC100506360, LGALS4, HTR2B, EEF1AKMT3,
ADIRF-AS1, CEACAM6, ANKRD36B, CFHR1, HSD17B8, DEFA3, ZNF415, CLEC4C, LOC100509703, NANOG, GRHL2, BMS1P1, POLR2J4, LOC100288673, DHCR24, PPARGC1A, OLFM4, MYOM2, LINC00685, ANXA3, CAPN12, TJP3, ELMOD3, SIGLEC17P, PSPH,
PRO1880, TNFAIP6, CATR1, ADAMTS5, NEFL, ZNF791, ITGB2-AS1, ANKRD20A9P, LOC283922, SCAPER, COG2, TLR3, LOC100190986, ATAD5, COCH, TMEM225B, LOC101927257, LOC151657, FLT3, LOC100507397, DEFA4, HBD, PAX8-AS1, PRO1804, PLEKHF1,
MGAM, LOC100506777, MGC12488, EML6, PRSS16, ODAD1, ZNF763, LOC101928020, ARR3, HBA1, MIR181A2HG, CLMP, ZNF683, AMDHD1, NDUFB2-AS1, SPDYE1, IGLV4-60, CCDC121, CX3CR1, RUSC1-AS1, LOC149401, STBD1, SLA, PLD3, ZNF880,
FLJ38773, LOC100132352, LRRC37A, FNBP4, LOXL1-AS1, CCDC142, RBM6, SERPINB10, PARP14, NBPF12, TP53TG3B, ZNF177
